citiolone-3755
Homo sapiens, Harmonizome dataset CMAP Signatures of Differentially Expressed Genes for Small Molecules

Set type: small molecule perturbation
Association: gene-small molecule associations by differential expression of gene following small molecule perturbation
Measurement: gene expression by microarray

Increased expression (98):
ADAMTS20, ADH1A, ADRB1, ANGPTL2, ATP10A, BAGE, BMP1, CALCB, CCDC28B, CD33, CDC25C, CDH6, CITED1, CLBA1, CLEC4E, CRYGC, CYP2A6, DEPDC5, DMP1, DUSP13B, EVI2A, FBRS, FNDC4, GATM, GGT1,
GNL3LP1, GPR85, GRIP2, H3C12, HTR3A, HUNK, IFNA16, IFT140, IGLL3P, ITGB1, KCNN1, KIF1A, KLK2, LARP4B, LINC00216, LMO1, LMO3, LRRN2, LSP1, MAPK10, MAPRE3, MOBP, MOGAT2, MSI1, MUC3B,
NDNF, NPY2R, NR5A2, NUDT18, OAS1, PARP8, PCDHB13, PIK3IP1, PIK3R5, PLD1, PMCHL1, PMS2P3, PRAMEF10, PRDM16, PRKD1, PTPRG, PTPRN2, RAB5C, RASAL1, RASIP1, RASL11B, REEP2, RPL7, RUNX1, SCN10A,
SCN1B, SEMA3G, SEMA6B, SEZ6L, SIRPA, SLC48A1, SLCO2B1, SOX2, STAT2, STX11, SYNGR3, TBXT, TCP10L3, TLR1, TMEM176A, UTP14A, VAMP1, VCX2, YBX2, ZC3H7B, ZER1, ZNF3, ZNF518A

Decreased expression (95):
HMGB3P1, NPM3, CCDC186, DCAF13, LINC00472, CFAP69, CAMKMT, RAB4B, FGF23, LMO2, TRDMT1, FLVCR2, SLC39A7, MXD3, GABBR1, GDAP1, ZNF205, TMEM209, HSPA1L, RHPN1-AS1, BAK1, CCDC106, ZNF639, SH3TC1, LYL1,
DECR2, TSKU, PTPRS, NFIX, OSMR, RPS17P5, UTRN, HAAO, CHRDL1, PRKAB2, KLHL28, DTX2, SLC39A1, CHM, ANKFY1, ADAM15, OVGP1, TM6SF1, SMG1, HSPA2, BRAF, QPCTL, DBNDD1, SPRYD7, RAC3,
NLGN1, PHF14, GPRASP1, MRPS18C, ARC, PADI1, POLD4, STK16, S1PR1, ACSS3, IFT70A, SCGB2A2, CCT6B, ZNF669, BAX, LY86, YIF1B, KCNJ2, KCNMB3, TRAIP, BTC, SLC25A40, SLC4A8, DENND5B, IPO8,
ZNF227, PRR15L, FKBP10, NOCT, CRMP1, AKAP5, SETD1A, RABEP1, PICK1, SUV39H2, RUNX1-IT1, SAYSD1, PWAR5, PRR14L, VLDLR, LOC202181, CDK6, RUNDC3B, CGREF1, PDZK1
